CPC009 MCF7 6H-BRD-A05565054-10.0
Homo sapiens, Enrichr library LINCS L1000 Chem Pert

Set type: genes differentially expressed after treatment with a drug or compound
Resource: https://clue.io/

Up-regulated or higher (41):
AASS, ABCA4, ABHD2, ABI2, ACAA2, ADAM17, ADH5, ADM, ADRB3, APMAP, ARG2, ASPH, ATP6V1E1, CBFA2T2, CCND2, CHERP, COPS8, COPZ1, COPZ2, CORO1A, CYLD, EPS15, FBXO7, FZD1, GJB5,
GPAA1, GPD2, IL16, KCNK5, KRT4, L1CAM, MTF2, MVB12B, NPAS2, NPHP4, P2RY2, PDE4DIP, SGF29, SMNDC1, TRIM13, UTP25

Down-regulated or lower (28):
CCNC, BCAT1, LMX1B, MTCL1, BEX4, ANKRA2, CCND3, HMBS, ATP6V1D, PRB1, ABCC8, COL4A1, GM2A, AMPH, BABAM2, ITFG1, NPM1, CCDC85B, CDC45, CD24, NRCAM, HLTF, CLIC4, PPIE, DUSP4,
ANXA2P1, ATP2A3, EDEM3
